Gene set: RB1 KD human GSE50532 sample 620
Species: Homo sapiens
Database: Enrichr library Gene Perturbations from GEO
Study: GSE50532
Set type: genes differentially expressed after knockdown, knockout, mutation or overexpression of the named gene
Resource: http://www.ncbi.nlm.nih.gov/geo/

Up-regulated or higher (271):
RPS13, RPS27, EMC7, MRPS33, MIR155HG, NUPR2, NENF, RPS12, POLR2G, INS-IGF2, CMTM8, STAC2, FBL, COPS5, DYNLT1, ZXDA, NAGS, COPS9, SRI, LOC100508226, ZNHIT2, SMCO4, SNORD116-14, NPC2, GPR88,
IGLL1, TMEM60, RCN1, SMDT1, LAMTOR4, TCEAL9, ULBP2, ATP5F1E, LOC400590, H3C7, KRTAP10-4, DNAPTP3, KRTAP5-4, TMSB4XP2, COX4I1, LAMTOR2, SNU13, HOXB8, POLR3K, ANAPC11, CCDC167, SNRPE, WDR83OS, SFT2D1, MED27,
DTYMK, NDUFB6, RPS14, LCE1E, HTR1B, GSTO1, SPDYE6, HSBP1, LOC100130857, MRPL33, PSMA7, CHCHD1, IGFBP7, SIVA1, CLDND2, RPS19, CDR1, LOC100506990, PTMS, RPS18P9, IGHG1, KRTAP12-3, TMSB15A, AIMP2, IFI27L2,
RPS10, KRTAP5-10, AMDHD2, IRX6, TMEM147, MCTS1, EMC9, RPL23AP7, NDUFA13, PCGF1, TMEM191B, TUBB2A, LOC100130285, CSTB, AP2S1, ZACN, RPL27, MIR1307, RPL23AP82, SIGLEC15, PFDN4, H2AZ1, RBX1, TOMM7, CENPW,
TSPO, HINT2, LINC00328, NDUFA2, MRPS24, LINC02905, HYPK, CNIH4, PSMC6, NCCRP1, RAB32, FABP5P3, SLC12A3, TMSB4X, CNIH1, ATP5ME, GAGE1, NDUFAB1, RPL26, RPS26, PFDN6, CHCHD7, TCF7, SERP1, RPS9,
MAPKAPK5-AS1, COX7C, LOC643923, CCR7, ERP29, CHCHD2, RPSAP19, RPL22L1, ANTKMT, LRMDA, RPL7, TMSB4XP6, GAL, PRR19, H2BC12, DDAH2, PFDN5, NDUFB4, CFAP73, COX5B, SPDYE7P, RNF181, SCO2, PSMA3, DDTL,
PSMB10, SEM1, KRTAP10-11, KRTAP10-9, RPS3A, RTP2, CYB5A, TMEM141, SLC7A11, SNORD57, GTF3C6, H4C15, AMY2B, TPT1-AS1, CYTOR, LRRC3, KGD4, MGST2, NDUFA1, H3C13, SPCS2, MIR99B, ATP5MK, MIR375, RPSA,
KRTAP5-8, ZNF358, AK6, ATP6V1F, UQCRH, SNRPF, RPS21, NDUFB1, SNRPD2, FLJ38773, KRTAP5-7, LOC101927770, GAS5, RPL23AP64, MALAT1, ROMO1, RPL31, ACYP1, MYOG, MRPL13, SPDYE8, PRSS27, SLC16A5, BRK1, MIR326,
OCIAD2, PTS, RNA18S5, PFN1P2, RPL21P28, PIM3, RPS18, NDUFB2, PAM16, OR2AG1, H2AC21, IFT25, IGFL1, UQCRQ, ELOC, UBL5, RASA4, LINC02901, ATP5MJ, TPRX1, TMEM258, LSM5, UQCC5, VAMP8, PAGE2,
COX7A2, MRPS26, FUT6, RPL39L, MGST3, H4C14, MIR185, COX8A, POP7, SPINK6, HINT1, KRTAP5-1, RPS5, SEC61G, BRI3, LKAAEAR1, RPL39, LYSET, CISD1, RPLP0, NUCKS1, SIX6, KRTAP5-3, EBPL, MIR140,
CKS2, COX7B, RPS27A, COMMD6, DGCR11, GAGE8, MRPL41, PERP, S100A2, SLC61A1, UQCRHL, LOC389834, ISG15, B2M, LCNL1, POLD4, TMA7, TXNDC17, SELENOK, NDUFB3, TMEM208

Down-regulated or lower (329):
ABCB7, ABCC4, ABRAXAS2, ACAD11, ACSL1, ACSL3, ACSL4, ACTBL2, ACVR2A, ADAM23, ADAMTS1, ADAMTS3, ALDH1L2, ALKBH8, ANAPC1P1, ANAPC4, ANO4, AP4S1, APOL2, ARAP2, ARL6IP5, ARSK, ATE1, BBS10, BBS5,
BMAL1, BTAF1, BTRC, C10orf88, C12orf43, C2CD5, C4orf46, C5orf22, C6orf62, C9orf72, CALB2, CALU, CASD1, CCDC43, CCDC59, CDC23, CDCA7L, CDKAL1, CEMIP2, CENPE, CENPF, CEP85, CHD8, CLCN3, CLDN1,
COG2, CPNE3, CWC22, DDX10, DDX60L, DENND2C, DEPTOR, DZIP3, EEA1, EFL1P1, ELOA, EMC1, ENTPD5, EPB41, EPHA4, ERC1, EXD2, FAM171B, FAM76A, FANCM, FASTKD3, FERMT1, FIRRM, G3BP2, GABPB1,
GAPVD1, GEM, GINS3, GLCE, GMEB1, GNE, GOLGA6C, GOLT1B, GPATCH1, GPD1L, GPRC5A, GRID2, GTF2H3, HACD3, HAUS6, HK2, HLTF, HMGCR, HMGXB4, HMMR, HOMER1, HSD17B4, IL1RAP, IL31RA, IL7R,
IRF8, JAM3, JOSD1, KCTD3, KIF20B, KIFAP3, KIFBP, KIR2DL1, KLHL18, KLHL27, KLHL4, LARP4B, LEMD3, LIPA, LOC646214, LRP12, LRRC40, LRRCC1, LSG1, LTA4H, LTN1, LYSMD3, MAP2K4, MAPK6, MARCHF8,
MCTP2, METAP1, METTL16, MGAM, MIR21, MISO1, MKLN1, MLKL, MMUT, MOCS3, MOSPD1, MPP7, MRE11, MSL3B, MTHFR, MTREX, NAA15, NAA25, NAA35, NABP1, NADK2, NBR1, NEDD1, NEIL3, NEMP1,
NFKB1, NMD3, NOC3L, NRN1, NT5C2, NUP107, NUP133, NUP43, NVL, OBI1, OCLN, OSBPL8, P4HA1, PARP9, PCDH18, PCDHB11, PCDHB2, PDCD4, PFKM, PFN2, PGM3, PHGDH, PIK3CB, PITHD1, PLRG1,
PNRC2, POLR3B, POP1, PPIP5K2, PRC1, PRPF4, PSMD5, PUM1, PUS7, PUS7L, QNG1, RAB28, RAB3GAP2, RABGEF1, RAD17, RALB, RB1, RB1CC1, RBBP5, RBM34, RBSN, RDX, RECQL, RIPK1, RNFT1,
RNGTT, RNU1-3, RNU4-1, RNU5A-1, RNU5E-1, ROCK1, RPPH1, RPRD2, RRN3P2, RSPRY1, RSRP1, SAMD9, SART3, SCARNA1, SDE2, SENP5, SERBP1, SERPINB5, SIAE, SINHCAF, SKIC3, SLAMF7, SLC16A7, SLC18B1, SLC35D1,
SLC39A10, SLC39A9, SLC44A1, SLC6A15, SLCO1B7, SMC6, SNHG1, SNORA1, SNORA14B, SNORA20, SNORA21, SNORA22, SNORA23, SNORA27, SNORA3B, SNORA64, SNORA7B, SNORD115-1, SNORD115-16, SNORD115-17, SNORD115-19, SNORD115-20, SNORD115-22, SNORD115-26, SNORD115-29,
SNORD115-39, SNORD115-43, SNORD115-7, SNORD115-9, SNORD12C, SNORD14E, SNORD22, SNORD27, SNORD30, SNORD45A, SNORD45B, SNORD45C, SNORD49A, SNORD4A, SNORD50B, SNORD59A, SNORD59B, SNORD60, SNORD74, SNORD77, SNORD78, SNX16, SPOCK1, SPOP, STAG2,
TADA1, TAPT1, TBC1D15, TEK, THADA, TIGD2, TMEM144, TMEM161B, TMEM184C, TMEM242, TMEM87A, TNFRSF9, TRIM5, TRIP4, TTPAL, TUFT1, TULP3, UACA, UBA3, UBR1, UPRT, UQCC1, USP13, USP17L6P, USP53,
UTP14A, UTP15, VAT1L, VCL, VMP1, WDR44, WDR47, WDR75, XRN2, ZBTB40, ZBTB41, ZFP62, ZNF140, ZNF143, ZNF283, ZNF284, ZNF35, ZNF426, ZNF518A, ZNF566, ZNF587B, ZNF623, ZNF670, ZNF711, ZNF776,
ZNF791, ZNF830, ZNF836, ZNF841
